LJP008 HA1E 24H-dasatinib-0.04
Homo sapiens, Enrichr library LINCS L1000 Chem Pert

Set type: genes differentially expressed after treatment with a drug or compound
Resource: https://clue.io/

Up-regulated or higher (56):
- ADD3 (adducin 3)
- ANO1 (anoctamin 1)
- ASPN (asporin)
- BAD (BCL2 associated agonist of cell death)
- C1R (complement C1r)
- C1RL (complement C1r subcomponent like)
- C1S (complement C1s)
- CAMK2N1 (calcium/calmodulin dependent protein kinase II inhibitor 1)
- CDKN1B (cyclin dependent kinase inhibitor 1B)
- CITED2 (Cbp/p300 interacting transactivator with ED-rich tail 2)
- CLEC2B (C-type lectin domain family 2 member B)
- COL11A1 (collagen type XI alpha 1 chain)
- CPS1 (carbamoyl-phosphate synthase 1)
- CRELD2 (CRELD disulfide isomerase 2)
- CTSK (cathepsin K)
- DCLK1 (doublecortin like kinase 1)
- DDIT4 (DNA damage inducible transcript 4)
- DIPK1A (divergent protein kinase domain 1A)
- DPYD (dihydropyrimidine dehydrogenase)
- EFNA1 (ephrin A1)
- FCGBP (Fc gamma binding protein)
- GLG1 (golgi glycoprotein 1)
- GNB5 (G protein subunit beta 5)
- HLA-B (major histocompatibility complex, class I, B)
- HLA-F (major histocompatibility complex, class I, F)
- HLA-G (major histocompatibility complex, class I, G)
- HOXA5 (homeobox A5)
- HS2ST1 (heparan sulfate 2-O-sulfotransferase 1)
- HSD17B2 (hydroxysteroid 17-beta dehydrogenase 2)
- IFI6 (interferon alpha inducible protein 6)
- IRS2 (insulin receptor substrate 2)
- KDM5A (lysine demethylase 5A)
- KRT19 (keratin 19)
- LAPTM4B (lysosomal protein transmembrane 4 beta)
- MAOA (monoamine oxidase A)
- MFAP5 (microfibril associated protein 5)
- MMP1 (matrix metallopeptidase 1)
- MT1E (metallothionein 1E)
- NELL2 (neural EGFL like 2)
- NFIB (nuclear factor I B)
- OSR2 (odd-skipped related transciption factor 2)
- PBX1 (PBX homeobox 1)
- PDE4DIP (phosphodiesterase 4D interacting protein)
- PIK3R1 (phosphoinositide-3-kinase regulatory subunit 1)
- PPIC (peptidylprolyl isomerase C)
- PRKAR2B (protein kinase cAMP-dependent type II regulatory subunit beta)
- PSIP1 (PC4 and SRSF1 interacting protein 1)
- PSMB8 (proteasome 20S subunit beta 8)
- RGS2 (regulator of G protein signaling 2)
- RNASE4 (ribonuclease A family member 4)
- S100P (S100 calcium binding protein P)
- SH3BP5 (SH3 domain binding protein 5)
- SRPX (sushi repeat containing protein X-linked)
- TBC1D8 (TBC1 domain family member 8)
- TPR (translocated promoter region, nuclear basket protein)
- ZBTB16 (zinc finger and BTB domain containing 16)

Down-regulated or lower (50):
S100A10, IDI1, MICALL1, ODC1, ARPC3, CDH2, IGHM, SERPINE1, EIF5, CFLAR, CCL2, TCTN1, CXCL9, CLIC5, STK17A, SORBS3, C6orf62, BPHL, DMTF1, IGLJ3, LYZ, RGS5, ANXA2, RGS4, RND3,
CYP51A1, CST1, TTC39A, RHOB, DLC1, SLC7A5, SLC2A1, TUBB2A, SC5D, HMGCS1, IGHD, IER3, NEDD9, FDFT1, S100A12, TPM1, MSMO1, INSIG1, NR3C1, IGFBP3, PLOD2, LDLR, CEACAM5, XBP1, CCDC86
